Perturbed factor: ARID1A (DataSet_03_013)
Organism: Homo sapiens
Source: KnockTF
Method: differential expression after knockdown or knockout of a transcription factor or cofactor; direction is not given

Most changed genes, in the source's order (500):
KLK13, ANKRD22, ARID1A, NANOS1, MIR501, CCL20, SPRR1B, MAOB, FBXO32, KITLG, ANKRD2, BIRC3, PM20D2, ZC3H12A, TJP1, IL7R, ATF3, HBEGF, STK40, BGN, MIR548A2, IRAK2, MIR1283-2, ZBTB47, FLII,
RNF19B, SESN2, TIMP4, TWSG1, NRAS, TRIM16L, SNX7, VPS25, LPCAT2, SKA2, MIR200C, DSC2, TYMS, HTRA1, ICAM1, CSF1R, SOCS3, ENOX2, MIR518C, CLDN1, MXD1, UBR7, ZNF114, UBE2Q2, MTRNR2L10,
WDR76, KYNU, MIR519A1, CTSS, IRS2, KLF12, PEX3, DSG3, TXNIP, TOX4, KLHL8, SEMG1, IL6R, CKAP2, UBE2W, PDCD1LG2, GSTTP2, ADORA2B, MRPS28, EXOSC3, DPY30, BCAM, ZBTB41, CRIP2, LCE3D,
DBT, FN1, TMX1, C3, KRTAP4-7, KLK5, FGFBP1, MIR3167, RRN3P2, ZNF768, MIR548A1, MMP1, STAT3, KDM6B, GINS1, GPR137C, RHOB, GIGYF1, OTUD1, SH2D1B, TNIP1, LCE2D, ZNF284, ANKRD52, CASD1,
OSTF1, SENP7, EVPLL, RHEB, ZNF257, NIPAL4, ZNF22-AS1, DUSP1, MIR375, AJAP1, MAMDC2, SMAD6, ANKRD1, STARD4, KIF20A, FIGNL1, MTF1, JUN, MIR620, PLAGL2, CEACAM6, IGF2R, MIR892A, LOC100287834, HR,
HMMR, PXDN, ZNF267, PMP22, MIR891A, PLGLB1, OSBPL6, MIR545, KLF4, TNS4, SPRYD3, MINK1, CCN3, LRRC58, AURKA, IL32, MIR548C, ANXA2P3, INO80C, ZNF860, SLFN5, GCSH, TRIB1, CCNE2, ZFP1,
MIR873, SOX9, MIR129-1, MIB1, TMOD4, MIR769, CLDN7, SCEL, MAML2, RIMBP3B, CREB3L2, MIR4311, SGPP1, ETHE1, LOC643201, FBXO10, YBX2, ABL2, TMT1A, ARFGAP3, PYCARD, MOSPD2, MIR320B1, TMED8, IGFBP6,
GOLT1A, ALCAM, DIS3L, CCNE1, CEACAM19, CA9, MAD2L1, CLDN16, DDR1, MED11, ZNF836, MIR4279, NTN3, BMP8A, RNF2, DLEU2L, RIGI, NDFIP2, EREG, DUSP2, TRIM6-TRIM34, FOXA2, SCCPDH, EHD3, MIR548H2,
MAP2K1, MIR18B, ERAP1, FOXM1, SCAMP1, TMEM200A, ZNF93, ZNF681, SPATA12, MIR3199-1, NFIB, MED30, MTMR12, RAB11FIP2, BIK, RPP21, DLD, CADM4, CEP55, SMURF2, KLF6, MIR33B, ANKRD13C, PEG10, DSCC1,
EHBP1L1, FILIP1L, RUNDC3A, IFIT1, LRP12, IPMK, LEP, MKNK2, QTRT1, GPR3, CCBE1, PLK1, ENPP1, KRTAP9-8, ZBTB34, SNRPD2P2, TRIM43, NFKB2, RIN1, IKBIP, SSH3, CPOX, NXN, PSG11, LIFR,
UCA1, UBN2, MNS1, MIR4307, NLE1, TTC21B, GLUD1, SP140, MIR593, HMGB2, NAB2, TMEM39A, TNC, NUFIP2, PRKD3, GPR157, KLHDC3, C10orf88, FYCO1, PPT1, UBE2Q1, RNF167, AGGF1, MIR521-2, KRTAP5-1,
NUP62CL, MIR3908, VPS36, SCARNA10, MIR301B, ZNF528, CST6, DAPP1, EFNA1, CHUK, FAABTP, MIR345, FOXD4, DCXR, UTRN, CLCA2, MIR3691, DLX3, MIR449B, LOX, FNDC3A, PLEK2, GALM, KBTBD8, C19orf33,
PDGFC, CRIM1, NOG, MAP3K9, EIF4EBP2, DEPDC1, LOC100130987, PDGFB, RANGRF, MIP, RNF44, NEK3, IFIH1, ZNF215, SPAG5, SEC63, MYADM, IRF6, ZNF33A, PWRN1, MIR516A2, SRP72, FERMT2, LMBR1L, TRUB1,
ZNF735, CXXC5, HS3ST3A1, TBX4, ABTB2, MYC, SPMAP2, COPS8, HOMER1, CHCHD5, CDKN3, EDIL3, MKRN1, KRTAP10-9, POMZP3, ZNF117, RALGPS2, MIR590, NUP37, IFT70B, TMEM107, CDA, EXOC6, MIR541, MIR539,
SCARNA5, EPS8, ZNF512B, RSPH3, MIR519E, PCNA, KDM5B, GSTK1, KIF14, RELB, PAIP2B, CREB5, KRTAP5-2, OLR1, CHML, LCP1, NEK1, NEK2, SUMO2, DHRS13, MDC1, TIMP1, SH3BGRL3, MC3R, ICMT,
MIR603, AQP7P3, CSGALNACT2, ERI3, PPTC7, DUSP10, HADH, FSTL3, PKP2, E2F8, LYPD1, FLCN, UBA5, PTGER4, LMNB1, MYOF, BST1, MDK, SHISA4, C19orf53, HABP4, FZR1, APOO, PBK, NPAS2,
NHLRC2, CCDC122, ZNF425, COG6, MIR130B, MIR449C, NUBPL, MFN1, KCTD13, SNRPC, COMMD8, NIPAL1, MYBL1, BAIAP2, ZNF581, OSTC, ZNF185, BTBD8, RTKN2, CDC50A, SPAST, CLMB, CCDC89, BTF3P11, TMEM65,
MTCP1, DTX3L, LFNG, ZNF823, MACC1, MIR570, REEP6, MICB, FPGS, KRTAP16-1, GALR2, KLHL5, PTGIR, NXF5, TMT1B, RSPH10B, KLKP1, DGCR11, ARL13B, RUFY2, NVL, TROAP, GRSF1, MIR3180-4, SMAD5,
QPRT, PDLIM2, ARFIP1, AKAP12, MRPL19, LPGAT1, TERC, TGOLN2, SAT2, SGMS2, TMPO, HIPK3, CLIC2, RECQL, MIR1250, COPS7A, ESYT1, EAF2, LOC100132356, CHMP4C, CXCL2, PKNOX1, MIR4256, ANXA9, S100A14,
MIR193B, EDN1, USP14, GLYATL2, ZWINT, EFNA4, EXOSC8, NMT2, FOXJ2, UBA6, CCL2, TRIML2, TIMELESS, MIR526B, ZFP57, FRG1, SGPL1, SCML1, ATXN1L, CDIN1, KRTAP27-1, GXYLT1, KRT5, MTX3, CALML4
